Organism: Homo sapiens
Source: Enrichr library LINCS L1000 Chem Pert
Set type: genes differentially expressed after treatment with a drug or compound
Resource: https://clue.io/

Up-regulated or higher (148):
- AP2S1 (adaptor related protein complex 2 subunit sigma 1)
- MVP (major vault protein)
- TCF12 (transcription factor 12)
- COQ8B (coenzyme Q8B)
- GARRE1 (granule associated Rac and RHOG effector 1)
- DRD2 (dopamine receptor D2)
- KIF5C (kinesin family member 5C)
- DNAH9 (dynein axonemal heavy chain 9)
- ATP11A (ATPase phospholipid transporting 11A)
- RASGRF1 (Ras protein specific guanine nucleotide releasing factor 1)
- RITA1 (RBPJ interacting and tubulin associated 1)
- DPF2 (double PHD fingers 2)
- ADCY3 (adenylate cyclase 3)
- DCAF10 (DDB1 and CUL4 associated factor 10)
- SMC1A (structural maintenance of chromosomes 1A)
- C11ORF48
- CFH (complement factor H)
- ZWINT (ZW10 interacting kinetochore protein)
- SLC3A2 (solute carrier family 3 member 2)
- SNCA (synuclein alpha)
- PRKAG2 (protein kinase AMP-activated non-catalytic subunit gamma 2)
- RPL18 (ribosomal protein L18)
- ADSS2 (adenylosuccinate synthase 2)
- ATAD2 (ATPase family AAA domain containing 2)
- ARID5A (AT-rich interaction domain 5A)
- MNAT1 (MNAT1 component of CDK activating kinase)
- UBE2C (ubiquitin conjugating enzyme E2 C)
- MFNG (MFNG O-fucosylpeptide 3-beta-N-acetylglucosaminyltransferase)
- FBXO9 (F-box protein 9)
- PKLR (pyruvate kinase L/R)
- TPD52L2 (TPD52 like 2)
- DAZAP2 (DAZ associated protein 2)
- ITGB5 (integrin subunit beta 5)
- HDAC6 (histone deacetylase 6)
- TRIM13 (tripartite motif containing 13)
- BCKDK (branched chain keto acid dehydrogenase kinase)
- ACO2 (aconitase 2)
- ZP2 (zona pellucida glycoprotein 2)
- LAMB1 (laminin subunit beta 1)
- INVS (inversin)
- STXBP2 (syntaxin binding protein 2)
- HOPX (HOP homeobox)
- C2CD5 (C2 calcium dependent domain containing 5)
- PTK2B (protein tyrosine kinase 2 beta)
- RNF34 (ring finger protein 34)
- ARHGAP25 (Rho GTPase activating protein 25)
- MIF (macrophage migration inhibitory factor)
- ITGA2B (integrin subunit alpha 2b)
- FLAD1 (flavin adenine dinucleotide synthetase 1)
- MVB12B (multivesicular body subunit 12B)
- B9D2 (B9 domain containing 2)
- MAIP1 (matrix AAA peptidase interacting protein 1)
- DSE (dermatan sulfate epimerase)
- APOE (apolipoprotein E)
- COL8A2 (collagen type VIII alpha 2 chain)
- ADH5 (alcohol dehydrogenase 5 (class III), chi polypeptide)
- SPPL2B (signal peptide peptidase like 2B)
- GREM2 (gremlin 2, DAN family BMP antagonist)
- DSG1 (desmoglein 1)
- GGA2 (golgi associated, gamma adaptin ear containing, ARF binding protein 2)
- HSD17B11 (hydroxysteroid 17-beta dehydrogenase 11)
- ZNRF4 (zinc and ring finger 4)
- MELK (maternal embryonic leucine zipper kinase)
- EPOR (erythropoietin receptor)
- RBM15B (RNA binding motif protein 15B)
- JUN (Jun proto-oncogene, AP-1 transcription factor subunit)
- CCL25 (C-C motif chemokine ligand 25)
- CYP2W1 (cytochrome P450 family 2 subfamily W member 1)
- GRID2 (glutamate ionotropic receptor delta type subunit 2)
- ZNHIT1 (zinc finger HIT-type containing 1)
- DPM2 (dolichyl-phosphate mannosyltransferase subunit 2, regulatory)
- EDRF1 (erythroid differentiation regulatory factor 1)
- ASRGL1 (asparaginase and isoaspartyl peptidase 1)
- GTSE1 (G2 and S-phase expressed 1)
- ZNF84 (zinc finger protein 84)
- CBLL1 (Cbl proto-oncogene like 1)
- GCFC2 (GC-rich sequence DNA-binding factor 2)
- ADAM23 (ADAM metallopeptidase domain 23)
- THAP11 (THAP domain containing 11)
- ZNF839 (zinc finger protein 839)
- CRTC3 (CREB regulated transcription coactivator 3)
- CD40 (CD40 molecule)
- ADCY2 (adenylate cyclase 2)
- C5 (complement C5)
- CEP76 (centrosomal protein 76)
- BTF3P11 (basic transcription factor 3 pseudogene 11)
- BIRC3 (baculoviral IAP repeat containing 3)
- KIF1B (kinesin family member 1B)
- AKAP1 (A-kinase anchoring protein 1)
- PLS1 (plastin 1)
- APEH (acylaminoacyl-peptide hydrolase)
- PLXNA1 (plexin A1)
- ERLIN1 (ER lipid raft associated 1)
- CDH3 (cadherin 3)
- POLR1HASP (POLR1H antisense, pseudogene)
- ILK (integrin linked kinase)
- HOXB9 (homeobox B9)
- EIF3M (eukaryotic translation initiation factor 3 subunit M)
- CDHR1 (cadherin related family member 1)
- DBH (dopamine beta-hydroxylase)
- GAR1 (GAR1 ribonucleoprotein)
- FBXL12 (F-box and leucine rich repeat protein 12)
- GPD2 (glycerol-3-phosphate dehydrogenase 2)
- CRY2 (cryptochrome circadian regulator 2)
- CTF1 (cardiotrophin 1)
- FUT6 (fucosyltransferase 6)
- PTP4A2 (protein tyrosine phosphatase 4A2)
- DNMT3L (DNA methyltransferase 3 like)
- ACTL7A (actin like 7A)
- HNRNPA3 (heterogeneous nuclear ribonucleoprotein A3)
- NOP14-AS1 (NOP14 antisense RNA 1)
- UNC93B1 (unc-93B1 regulator of TLR signaling)
- UBQLN2 (ubiquilin 2)
- EMX1 (empty spiracles homeobox 1)
- DDX23 (DEAD-box helicase 23)
- CAT (catalase)
- DLEU1 (deleted in lymphocytic leukemia 1)
- COL4A3 (collagen type IV alpha 3 chain)
- EDA (ectodysplasin A)
- CPA4 (carboxypeptidase A4)
- CAPN1 (calpain 1)
- EIF3J (eukaryotic translation initiation factor 3 subunit J)
- TCTN1 (tectonic family member 1)
- UTP25 (UTP25 small subunit processome component)
- ZPBP (zona pellucida binding protein)
- ZNF93 (zinc finger protein 93)
- SYNGR3 (synaptogyrin 3)
- SLC27A3 (solute carrier family 27 member 3)
- RRP8 (ribosomal RNA processing 8)
- ATXN7L1 (ataxin 7 like 1)
- DYNC2LI1 (dynein cytoplasmic 2 light intermediate chain 1)
- ZRSR2 (zinc finger CCCH-type, RNA binding motif and serine/arginine rich 2)
- ADCYAP1 (adenylate cyclase activating polypeptide 1)
- BCL10 (BCL10 immune signaling adaptor)
- ADAM10 (ADAM metallopeptidase domain 10)
- HSPH1 (heat shock protein family H (Hsp110) member 1)
- LMO4 (LIM domain only 4)
- GYS1 (glycogen synthase 1)
- CYP2J2 (cytochrome P450 family 2 subfamily J member 2)
- DHX38 (DEAH-box helicase 38)
- GRSF1 (G-rich RNA sequence binding factor 1)
- APRT (adenine phosphoribosyltransferase)
- LOXL1 (lysyl oxidase like 1)
- ANP32A (acidic nuclear phosphoprotein 32 family member A)
- BCR (BCR activator of RhoGEF and GTPase)
- H4C1 (H4 clustered histone 1)
- IGHM (immunoglobulin heavy constant mu)
- COPS7A (COP9 signalosome subunit 7A)

Down-regulated or lower (112):
DRAM1 LINC00115 ARHGAP22 NCR1 P2RY14 ITPR1 HLA-DMA ITGBL1 KCNJ3 BCLAF1 XBP1 ATP8A2 ASB8 CYLD IFT74 CCNC CREBL2 P2RY2 DTX2 SEC63 HNRNPF MYO1F NRTN HAVCR1 RBCK1
OR10J1 JMJD7 CA12 TMEM230 ATP2B3 ARPP19 PNMA2 BPHL ARMH3 CBX8 COX7C KBTBD11 DKC1 PRPF40A PMVK ZNF768 TSKU ACAA2 AGTR1 AFM CALM1 KIAA0513 ZNF10 CUL3 APMAP
ANGEL2 ARID5B ANKRA2 ARHGAP28 NOP14-AS1 ABCG1 H4C4 GOLGA1 POLR2I CDK16 DTNA KIAA0509 IFNW1 RGS2 ALDOA LDAH ADAP1 KDELR2 GNAI3 PLEKHH3 CLSPN ANXA11 GMDS RACGAP1 CEP135
ARHGAP19 FAM53B RAP2A HLA-DRA TIMM9 IFT122 TMEM106C CYP4A11 DRD1 ABHD2 INTS9 CNOT7 PPIL2 AGTR2 HOMER2 APOA1 CHML NPR2 ULK2 CDC14B ATP13A1 NOTCH1 KIF22 ID4 ALG6
COPZ1 CLEC1B EFCAB14 ENPP1 IDH3A CDCA4 C6orf62 POP4 GRN HADHA RAB5A ATP6V0E1

Gene set: CPC003 HA1E 6H-cgk 733-10.0
